CPC006 SNGM 6H-trichostatin a-10.0
Homo sapiens, Enrichr library LINCS L1000 Chem Pert

Set type: genes differentially expressed after treatment with a drug or compound
Resource: https://clue.io/

Up-regulated or higher (79):
- ACKR4 (atypical chemokine receptor 4)
- ADARB1 (adenosine deaminase RNA specific B1)
- ALAS1 (5'-aminolevulinate synthase 1)
- APOA1 (apolipoprotein A1)
- AQP4 (aquaporin 4)
- ARG2 (arginase 2)
- ARHGAP33 (Rho GTPase activating protein 33)
- ARHGAP35 (Rho GTPase activating protein 35)
- ATP6V1D (ATPase H+ transporting V1 subunit D)
- BCKDHB (branched chain keto acid dehydrogenase E1 subunit beta)
- C3orf36 (chromosome 3 putative open reading frame 36)
- CACNA1D (calcium voltage-gated channel subunit alpha1 D)
- CACNA1F (calcium voltage-gated channel subunit alpha1 F)
- CCDC59 (coiled-coil domain containing 59)
- CCNA1 (cyclin A1)
- CD4 (CD4 molecule)
- CEACAM3 (CEA cell adhesion molecule 3)
- CIB2 (calcium and integrin binding family member 2)
- COCH (cochlin)
- CSF2 (colony stimulating factor 2)
- CSPG4 (chondroitin sulfate proteoglycan 4)
- CTSS (cathepsin S)
- CYP2C18 (cytochrome P450 family 2 subfamily C member 18)
- CYP4F3 (cytochrome P450 family 4 subfamily F member 3)
- DCTD (dCMP deaminase)
- DGCR8 (DGCR8 microprocessor complex subunit)
- DHRS12 (dehydrogenase/reductase 12)
- DMTN (dematin actin binding protein)
- DNAH3 (dynein axonemal heavy chain 3)
- DR1 (down-regulator of transcription 1)
- EDA (ectodysplasin A)
- EPHA3 (EPH receptor A3)
- ERBB3 (erb-b2 receptor tyrosine kinase 3)
- ETV5 (ETS variant transcription factor 5)
- FAH (fumarylacetoacetate hydrolase)
- FBXO24 (F-box protein 24)
- GADD45A (growth arrest and DNA damage inducible alpha)
- GALC (galactosylceramidase)
- GHR (growth hormone receptor)
- GNAI3 (G protein subunit alpha i3)
- H2AX (H2A.X variant histone)
- HERC6 (HECT and RLD domain containing E3 ubiquitin protein ligase family member 6)
- HESX1 (HESX homeobox 1)
- HLA-F (major histocompatibility complex, class I, F)
- HOMER3 (homer scaffold protein 3)
- IGFBP1 (insulin like growth factor binding protein 1)
- IGFBP2 (insulin like growth factor binding protein 2)
- IL27RA (interleukin 27 receptor subunit alpha)
- ISOC1 (isochorismatase domain containing 1)
- ITGB4 (integrin subunit beta 4)
- JHY (junctional cadherin complex regulator)
- KCNQ1 (potassium voltage-gated channel subfamily Q member 1)
- KLHL35 (kelch like family member 35)
- LDHC (lactate dehydrogenase C)
- MAP3K4 (mitogen-activated protein kinase kinase kinase 4)
- MUC1 (mucin 1, cell surface associated)
- NEU2 (neuraminidase 2)
- NFIB (nuclear factor I B)
- NOL3 (nucleolar protein 3)
- NPLOC4 (NPL4 homolog, ubiquitin recognition factor)
- NR0B1 (nuclear receptor subfamily 0 group B member 1)
- NR0B2 (nuclear receptor subfamily 0 group B member 2)
- NR4A2 (nuclear receptor subfamily 4 group A member 2)
- NUBP2 (NUBP iron-sulfur cluster assembly factor 2, cytosolic)
- PACSIN3 (protein kinase C and casein kinase substrate in neurons 3)
- PLEKHM1 (pleckstrin homology and RUN domain containing M1)
- PPP2R5D (protein phosphatase 2 regulatory subunit B'delta)
- PROS1 (protein S)
- PTBP2 (polypyrimidine tract binding protein 2)
- PTMA (prothymosin alpha)
- RAB3GAP2 (RAB3 GTPase activating non-catalytic protein subunit 2)
- RASA1 (RAS p21 protein activator 1)
- REEP4 (receptor accessory protein 4)
- SLC17A7 (solute carrier family 17 member 7)
- SOX11 (SRY-box transcription factor 11)
- TCP10L3 (t-complex 10 like 3 (pseudogene))
- TIMM22 (translocase of inner mitochondrial membrane 22)
- VCAM1 (vascular cell adhesion molecule 1)
- ZNF586 (zinc finger protein 586)

Down-regulated or lower (113):
- AARSD1 (alanyl-tRNA synthetase domain containing 1)
- AASDHPPT (aminoadipate-semialdehyde dehydrogenase-phosphopantetheinyl transferase)
- ABHD2 (abhydrolase domain containing 2, acylglycerol lipase)
- ADAMTS9 (ADAM metallopeptidase with thrombospondin type 1 motif 9)
- ADM (adrenomedullin)
- AIMP2 (aminoacyl tRNA synthetase complex interacting multifunctional protein 2)
- ALMS1 (ALMS1 centrosome and basal body associated protein)
- ALX3 (ALX homeobox 3)
- ARF1 (ARF GTPase 1)
- ARHGEF3 (Rho guanine nucleotide exchange factor 3)
- ARIH1 (ariadne RBR E3 ubiquitin protein ligase 1)
- ARL3 (ARF like GTPase 3)
- ARL4A (ARF like GTPase 4A)
- ASGR1 (asialoglycoprotein receptor 1)
- ATP6V0E1 (ATPase H+ transporting V0 subunit e1)
- ATP6V1D (ATPase H+ transporting V1 subunit D)
- BCAT2 (branched chain amino acid transaminase 2)
- BCKDK (branched chain keto acid dehydrogenase kinase)
- BCL10 (BCL10 immune signaling adaptor)
- BLK (BLK proto-oncogene, Src family tyrosine kinase)
- BMP4 (bone morphogenetic protein 4)
- CALU (calumenin)
- CASP3 (caspase 3)
- CCDC106 (coiled-coil domain containing 106)
- CCDC81 (coiled-coil domain containing 81)
- CCHCR1 (coiled-coil alpha-helical rod protein 1)
- CCL18 (C-C motif chemokine ligand 18)
- CD28 (CD28 molecule)
- CD55 (CD55 molecule (Cromer blood group))
- CDC14A (cell division cycle 14A)
- CDH3 (cadherin 3)
- CDHR1 (cadherin related family member 1)
- CHAT (choline O-acetyltransferase)
- CHD3 (chromodomain helicase DNA binding protein 3)
- CLDN7 (claudin 7)
- COL8A1 (collagen type VIII alpha 1 chain)
- CRY2 (cryptochrome circadian regulator 2)
- CRYZ (crystallin zeta)
- CSN1S1 (casein alpha s1)
- CTRL (chymotrypsin like)
- DBP (D-box binding PAR bZIP transcription factor)
- DGCR6L (DiGeorge syndrome critical region gene 6 like)
- DHRS2 (dehydrogenase/reductase 2)
- DMAC2L (distal membrane arm assembly component 2 like)
- DMP1 (dentin matrix acidic phosphoprotein 1)
- DNAH17 (dynein axonemal heavy chain 17)
- DNAJC12 (DnaJ heat shock protein family (Hsp40) member C12)
- DNAJC4 (DnaJ heat shock protein family (Hsp40) member C4)
- DNAJC6 (DnaJ heat shock protein family (Hsp40) member C6)
- DPYD (dihydropyrimidine dehydrogenase)
- DSP (desmoplakin)
- EDA (ectodysplasin A)
- ELAVL1 (ELAV like RNA binding protein 1)
- ELAVL2 (ELAV like RNA binding protein 2)
- ELK4 (ETS transcription factor ELK4)
- ERLIN1 (ER lipid raft associated 1)
- FGA (fibrinogen alpha chain)
- FHL1 (four and a half LIM domains 1)
- FOXI1 (forkhead box I1)
- FTSJ1 (FtsJ RNA 2'-O-methyltransferase 1)
- GABRR2 (gamma-aminobutyric acid type A receptor subunit rho2)
- GJB3 (gap junction protein beta 3)
- GML (glycosylphosphatidylinositol anchored molecule like)
- GPAA1 (glycosylphosphatidylinositol anchor attachment 1)
- GPR137 (G protein-coupled receptor 137)
- HDAC6 (histone deacetylase 6)
- HEBP1 (heme binding protein 1)
- HHEX (hematopoietically expressed homeobox)
- HLA-DMA (major histocompatibility complex, class II, DM alpha)
- HLF (HLF transcription factor, PAR bZIP family member)
- HLTF (helicase like transcription factor)
- IL12A (interleukin 12A)
- JMJD6 (jumonji domain containing 6, arginine demethylase and lysine hydroxylase)
- KBTBD2 (kelch repeat and BTB domain containing 2)
- LAMB4 (laminin subunit beta 4)
- LINC01565 (long independently transcribed non-coding RNA 1565)
- MAPKAPK2 (MAPK activated protein kinase 2)
- NELFB (negative elongation factor complex member B)
- NIPSNAP1 (nipsnap homolog 1)
- NOSIP (nitric oxide synthase interacting protein)
- NOX1 (NADPH oxidase 1)
- NR1H2 (nuclear receptor subfamily 1 group H member 2)
- NTRK2 (neurotrophic receptor tyrosine kinase 2)
- NUS1P3 (NUS1 pseudogene 3)
- NUSAP1 (nucleolar and spindle associated protein 1)
- PIGB (phosphatidylinositol glycan anchor biosynthesis class B)
- PLA2G4A (phospholipase A2 group IVA)
- PRB1 (proline rich protein BstNI subfamily 1)
- PSMC6 (proteasome 26S subunit, ATPase 6)
- PTGDR (prostaglandin D2 receptor)
- PVRIG (PVR related immunoglobulin domain containing)
- RAB3GAP1 (RAB3 GTPase activating protein catalytic subunit 1)
- RAP1GAP (RAP1 GTPase activating protein)
- RBM15B (RNA binding motif protein 15B)
- RECK (reversion inducing cysteine rich protein with kazal motifs)
- RFX5 (regulatory factor X5)
- RNMT (RNA guanine-7 methyltransferase)
- RUVBL1 (RuvB like AAA ATPase 1)
- SGF29 (SAGA complex associated factor 29)
- SH3BP5 (SH3 domain binding protein 5)
- SINHCAF (SIN3-HDAC complex associated factor)
- SLC37A4 (solute carrier family 37 member 4)
- SMNDC1 (survival motor neuron domain containing 1)
- SNX13 (sorting nexin 13)
- STAT5B (signal transducer and activator of transcription 5B)
- STXBP1 (syntaxin binding protein 1)
- SUGCT (succinyl-CoA:glutarate-CoA transferase)
- TAF6 (TATA-box binding protein associated factor 6)
- TATDN2 (TatD DNase domain containing 2)
- TRMT5 (tRNA methyltransferase 5)
- TUBB6 (tubulin beta 6 class V)
- UBE2L6 (ubiquitin conjugating enzyme E2 L6)
- ZNF821 (zinc finger protein 821)
